PIM1 knockdown 96h HEPG2
Homo sapiens, Enrichr library L1000 Kinase and GPCR Perturbations

Set type: genes differentially expressed after knockdown, knockout, mutation or overexpression of the named gene
Resource: https://clue.io/

Up-regulated or higher (300):
AANAT ABHD8 ACHE ACOX1 ACTR6 ADCYAP1R1 ADGRE3 ADRB3 AGAP2 ALX3 ANGEL2 ARHGDIG ARL4D ASIC3 ASIP ASMTL-AS1 ATG12 B9D2 BAIAP3 BAZ2A BICDL1 BMP8B BTN2A3P CACNA1B CACNA1G
CACNA1I CADM3 CADM4 CCL27 CCT8 CDK5R1 CDKL2 CDKN2D CEP152 CFAP410 CFAP74 CHRNE CHRNG CIRSR CKMT2 COQ7 CORT CPEB3 CPSF6 CREG1 CRHR1 CROCCP3 CRYBB3 CRYGD CSGALNACT1
CUL3 CUL9 CYLC1 CYP2A7P1 DAB1 DCAF13 DCAF4 DCLRE1A DHX34 DISC1 DLGAP1 DLX4 DLX6 DRD3 DTNB DTX3 DYM DYRK1A EDA EDN3 EED EEF1A1 ELAC1 ELP3 ERC2-IT1
ETV6 FAM182B FAM204A FASTKD1 FKBPL FLJ11710 FLJ13224 FNDC8 FOXO4 FOXP3 FRMD4A GABARAPL3 GABRB2 GCM1 GCNT4 GDF9 GFRA3 GLB1L2 GNAT1 GOLGA8G GPR3 GPR4 GPR75 GRIN1 GRM7
GSTT4 GTF2B GTPBP1 GUCY2F H1-6 H2AC15 H2AC16 H2AC4 H3C1 H4C4 HCN2 HIF1A HOXB8 HOXD13 HOXD9 HR IFNW1 IFT22 IKBKB IKZF4 IL23A INO80B INTS7 ITSN2 KCNA10
KCNA2 KCNB2 KCNC1 KCND3 KCNH4 KCNJ14 KCNJ9 KCNK10 KCNK7 KCNQ2 KCNQ3 KCTD17 KEAP1 KRAS KRT35 KRT85 LCMT2 LIN7B LINC01565 LLPH LMO1 LOC100130331 LOC100134713 LOC100507164 LOC100507284
LOC440792 LPAL2 LRRC40 LY6G6E MAGOH2P MAPK11 MAPK8IP3 MAPKBP1 MARK2 MARS1 MAST1 MAU2 MEGF8 MKRN7P MSI1 MTNR1A MUSK MYB MZF1 NDUFA5 NEIL1 NEU2 NEURL1 NEUROD4 NGB
NGRN NKX2-5 NOVA2 NPFFR1 NPHP1 NRF1 NSD3 NUDT21 OPRL1 OR1F2P OR2H1 OR7C1 OR7E19P ORC4 OTOF OXCT2 PAK6 PAXBP1 PCBP3 PCDH1 PCDHGA1 PCNX2 PDC PDCD1 PDE6A
PDE7B PDPK1 PEX11A PIDD1 PIK3R4 PKNOX1 POU2F3 POU3F1 POU6F1 PPP2R2D PRDM16 PRKCG PRKN PRO2964 PRPF18 PRY PSG11 RAI1 RARB RBM34 RBM48 RBPJL REEP2 RGS6 RIC8B
RIMS2 RMC1 RNF25 RPL23A RPL39 RPL41 RPL7A RPS18 RPS23 RPSA RRAGB RRH RRP1 RUNDC3B S1PR2 SAFB SCN10A SCNN1D SEC14L4 SLC12A3 SLC13A4 SLC18A3 SLC24A1 SLC25A12 SLC25A17
SLC4A5 SLC5A7 SLC6A2 SMNDC1 SNAI1 SRRT ST8SIA5 SUPT7L SYF2 SYNGR4 TAP2 TBCC TBX1 TBX2 TBX6 TBXA2R TCF20 TCL6 TDG TFIP11 THRA TNKS TNR TRAPPC10 TRIM15
TRIM29 TSPY1 TTLL5 TULP1 UBR2 UBXN1 UCP3 ULK4 USP34 VGF VPS50 WNT11 WNT2B WRAP73 ZBTB17 ZC3H15 ZIC4 ZNF134 ZNF222 ZNF235 ZNF324B ZNF614 ZNF688 ZNF8 ZZEF1

Down-regulated or lower (300):
ABCC9, ABCD4, ACACA, ACTA2, ADAR, ADRB2, AGPAT1, ALG3, AMOT, ANGEL1, ANXA2, AP4E1, APEH, APEX1, APTX, ARHGAP1, ARK2N, ARMC7, ARNT, ARSB, ARSF, ART1, ATMIN, ATP1B4, ATP8B2,
B4GALT1, B4GALT2, BAIAP2L2, BAP1, BCL9, BLZF1, BMP3, BPNT1, BTC, C1orf50, C3, CALM2, CAMK2G, CAPZB, CAV3, CCDC144A, CCNI, CD68, CD84, CERS2, CFAP70, CHRNA6, CLCN5, CLN6, CLOCK,
CNTN5, COL1A1, COPA, COPB2, CRCP, CTDSPL, CYB561D2, CYB5R3, DAG1, DAP, DARS2, DDX19A, DEXI, DIO3, DLG1, DNAJA4, DNAJC28, DOCK5, DONSON, DPYSL2, DRG1, DRG2, DSN1, DTWD1, DTX2P1-UPK3BP1-PMS2P11,
DUS2, E2F4, EIF4G1, ENOPH1, ENTREP3, EPHB4, ERBB2, EXOC6B, FAH, FAM120A, FAM13C, FAM76A, FAM86C1P, FASTKD3, FBXL18, FBXO24, FCGR1A, FKBP15, FKRP, FN1, FOXA1, FTL, GANAB, GBF1, GNAS,
GNRH2, GPR31, GPR32, GPR39, GPR45, GUCA1B, H3-4, HDAC3, HEMK1, HES2, HFE, HGH1, HMGXB3, HNF1A, HNRNPA3P1, HPS6, HSF2BP, HUWE1, IDH1, IGF2R, IKBKG, IL2, INVS, ITGA7, ITGB1,
ITPK1, KCNK13, KDELR2, KIF1C, KLHL22, KRTAP5-8, LAMTOR2, LBX1, LCAT, LIMD1, LIMK1, LOXL3, LPP, LRAT, LRTM1, MAL, MAP3K9, MARK4, MAST2, MBTPS2, MDH2, MED8, METTL13, MFAP4, MON1B,
MRM1, MRTFA, MUS81, MVK, MYEF2, N4BP1, NAA60, NACA2, NAGA, NAGLU, NCKIPSD, NCLN, NDUFAF5, NF2, NIN, NIPSNAP1, NME6, NOCT, NOX3, NUBP2, OCEL1, OCRL, OPA1, OR2S2, OR7E156P,
OXA1L, P2RX2, P4HTM, PABPC1, PACS2, PAGR1, PCYT1A, PEX19, PGAP3, PIGC, PIGO, PIK3R2, PIN1P1, PIP5K1A, PLEKHM1, PMF1, POLM, POLR2C, PPARA, PPCDC, PRDM5, PRDX6, PREX2, PRUNE1, PSEN2,
PSMB5, PSMC3IP, PSME1, PSPN, PTPRJ, PURG, PYCR3, RAB32, RAB5B, RAB7A, RAD23A, RAPSN, RASAL2, RASSF7, RASSF8, RBL1, RERE, REXO4, RGR, RHBDD3, RNF31, RORB, RPLP2, RPN1, RPS6KB2,
RRBP1, RWDD2A, SAMD4A, SCLY, SCTR, SEC22A, SEC24C, SEC31A, SETD2, SGPL1, SHARPIN, SIGMAR1, SLC2A4, SLC2A4RG, SLC5A12, SLC5A4, SMIM2, SNX15, SORT1, SPAG7, SS18L2, SSR2, STRA13, SUMO2, SUPT20H,
SVIL, TAF13, TAFAZZIN, TBC1D10B, TBC1D9B, TBL2, TEF, TEFM, TEP1, TGFBR1, THOC5, TIMP1, TINF2, TJP1, TM9SF1, TMA7, TMED10, TMEM161A, TNFSF12, TNS1, TOLLIP, TOP3A, TRPC1, TRPV1, TSC22D2,
TUBA1B, TUBA1C, TUBB, TXNRD3, UBE2D4, UBTD1, UQCR10, USP49, VAV2, XKR8, XPNPEP3, XYLB, YIF1B, YWHAH-AS1, YY2, ZFYVE21, ZFYVE9, ZHX3, ZMAT5, ZMYM4, ZMYM6, ZNF197, ZNF44, ZNF710, ZNF76
